Organism: Homo sapiens
Source: Enrichr library LINCS L1000 Chem Pert
Set type: genes differentially expressed after treatment with a drug or compound
Resource: https://clue.io/

Up-regulated or higher (17):
ACSF2 AKT1 ALDH9A1 ALDOA CACNA1G CDKN2D CLEC1B COX7A2 CRYZ ICAM2 IGHM NPHP4 QKI RALBP1 TCEA2 UBR5 ULK2

Down-regulated or lower (12):
ATP6V0A4 CD3E CHIC2 COPS8 DAP DSG2 ME2 ODR4 PCLAF PRKACA RRP8 UTP25

Gene list: CPC012 VCAP 24H-BRD-K89626439-10.0
